# formaldehyde 712 rat GSE7002 sample 3546

Organism: Rattus norvegicus
Source: Enrichr library Drug Perturbations from GEO
Set type: genes differentially expressed after treatment with a drug or compound
Resource: http://www.ncbi.nlm.nih.gov/geo/

Up-regulated or higher (272):
Aass, Abcc1, Abcg2, Acer1, Ada, Adamtsl2, Adamtsl4, Adcy3, Adgrl4, Adipoq, Agtr1a, Akr1b15, Akr7a3, Ambn, Amd1, Amelx, Arg2, Arhgap5, Armcx5, Aspn, Atf3, Atp6v1g3, Bcar3, Bdh2, Bex1,
Bhlhe41, Bpifb4, Bpifb6, Brpf1, Cacna2d1, Cacnb3, Calb2, Caly, Cartpt, Cavin2, Ccl2, Ccn2, Ccr1, Ccrl2, Celf4, Chrna9, Clca2, Cldn1, Cldn5, Cnga2, Cnga4, Cntn4, Coq10b, Cox6a2, Cpxm2,
Crabp1, Cry1, Cryab, Csf3r, Ctsl, Cxcl1, Cxcl14, Cxcl2, Cyp2b21, Cyp2g1, Cyyr1, Dcdc2a, Dnase1, Dscam, Dsg1, Dusp26, Ebf1, Elavl3, Elavl4, Elovl4, Emcn, Entpd5, Ermn, Esam, Fabp4,
Faim2, Fam110c, Fam13a, Fam180a, Fam25a, Fmod, Fnip1, Fosb, Fosl1, Ftl1, G0s2, Gadd45b, Gclm, Gnal, Gng13, Gnl3, Gpnmb, Grem1, Gsta1, Gstm5, Gstm5l, H19, Higd1a, Hjv, Hmox1,
Hsd17b11, Hspb1, Ier3, Igfbp7, Il1b, Il1r2, Il36b, Il36rn, Irs2, Itga1, Jakmip1, Kcne1, Kirrel3, Klf9, Kras, Krt1, Krt10, Krt24, Krtdap, Lap3, Lilrb4, Lingo1, Lingo2, LOC100360174, LOC100360845,
LOC100361467, Ano2, LOC100363606, LOC100365899, LOC100366119, LOC100912222, LOC259245, Mup4l1, LOC363306, LOC684841, Mup18, LOC687839, Loricrin, Lrg1, Lum, Mab21l3, Maff, Mafg, Mafk, Maob, Map3k8, Med21, Mfap5, Mgp, Mia3,
Mmel1, Mobp, Moxd1, Mslnl, Mt2, Mt3, Mt4, Muc2, Mup5, Mybpc1, Myh2, Myl11, Nap1l5, Napb, Ncam1, Ndp, Nell2, Npl, Nr4a2, Nrn1l, Nrp1, Nrsn1, Nrxn1, Nxnl2, Obp3,
Olfm1, Olr1271, Or8g23, Or10g1b, Osgin1, Papss2, Pcdh19, Pde4b, Pdpk1, Pdzrn3, Penk, Per1, Phactr1, Pip, Plaur, Plp1, Plvap, Ppp2r3a, Prune2, Prxl2b, Pthlh, Ptp4a3, Ptprr, Pvr, Qki,
Rbp7, Rd3, Rd3l, Reep1, Rgcc, Glal, Tmem45a2, Kiaa1958, Teddm3, C8h11orf97, Gsta3l1, S100a7l2, Rgs5, Rnf182, Robo2, Rundc3a, S100a9, S100g, Samd4a, Scg5, Scn3b, Scn9a, Sdcbp2, Sdr16c5, Serpina12,
Serpinb12, Serpinb3a, Sgk1, Sh2b2, Sh3rf1, Slc24a2, Slc25a15, Slc25a35, Slc37a2, Slc39a8, Slc7a11, Slc9a3, Sowahc, Sox18, Sparcl1, Sprr1b, Sptbn4, Srxn1, Stfa2l3, Stmn4, Sult1d1, Sv2b, Sval2, Tafa4, Tagln,
Tcap, Tfap2b, Tgm3, Timeless, Tmed5, Tmem130, Tmem178b, Tmem45a, Tmsb15b2, Tnfrsf12a, Tob2, Traf6, Trim54, Tsc22d3, Tspan7, Txnrd1, Ugt2a1, Unc13c, Uncx, Vsig8, Vsnl1, Zfand2a

Down-regulated or lower (328):
A3galt2, Aacs, Abcg3l4, Abi3bp, Acp5, Adam17, Adam8, Add3, Adgrg6, Ajuba, Aldh1l1, Alox12, Ankrd6, Arhgap9, Atp13a5, Atp8b1, Avp, B3gnt5, Bcat2, Bmal1, Btbd16, Bub1, C1qc, C3, Cadps2,
Cage1, Calml3, Cant1, Ca5b, Casp8, Cc2d2a, Ccdc3, Ccl21, Ccl28, Ccna2, Cd46, Cd68, Cdhr4, Cemip2, Cenpw, Cgn, Cgref1, Chn2, Chodl, Cirbp, Clca1, Cldn2, Clec4a, Cnfn, Cnmd,
Coro1a, Cpne2, Csn3, Ctse, Cxcl13, Cxcl6, Cyp26a1, Cytl1, Dapk2, Defb4, Dis3l2, Dmbt1, Dmrt2, Dnah7, Dsc2, Duox2, Rnase3, Ect2, Edem2, Ehf, Ehhadh, Elovl5, Emp1, Emp2, En2,
Enpp3, Epha2, Epha5, Eps8l1, Erbb2, Ercc5, Ermp1, Evi2a, Evi2b, Eya2, Fam111a, Fam3b, Fam3d, Fam43a, Far1, Fat2, Fcgr2b, Fcgr3a, Fcnb, Fgfbp1, Fgfr3, Fmo2, Foxe1, Foxg1, Fuca2,
Gad1, Galnt4, Galnt7, Ggt1, Gmds, Gna14, Gnai1, Gne, Gphn, Gpr37, Grhl3, Gsr, Gsta5, Heph, Hey2, Hmgcr, Hpgds, Hps6, Hs3st6, Ice2, Ifi44l, Ift70a1, Igh-6, Ighg1, Il34,
Inhbb, Irag2, Itgal, Kap, Kctd11, Kif15, Kif20b, Klk10, Krt17, Krt19, Lgals3bp, Lgalsl, Lgi1, Lgr4, Fbxl13, LOC100361349, LOC100361455, Iglc1, LOC100361900, LOC100362920, LOC290071, LOC366772, LOC500013, LOC679630, Lcnl,
Tcrg, LOC683399, Traf5, LOC685020, LOC686380, Lpar6, Lpxn, Lrrc26, Lsr, Ltb, Ly6al, Ly6c, Ly6g6c, Ly86, Lynx1, Lypd6b, Map3k1, Mboat1, Meis1, Meis2, Met, Ifgga2l1, Mid1, Mki67, Mmd,
Mmp12, Mpeg1, Ms4a1, Ms4a7, Ms4a8, Mtap, Muc4, Muc5ac, Mx1, Myl1, Myo1d, Myo5b, Myof, Myom2, Myzap, Naa40, Nat1, Nemp2, Nipsnap2, Nkain3, Nme6, Nmrk1, Nudt6, Obp2b, Or7a38c,
Ooep, Oplah, Osr2, P2ry1, P2ry10, Padi1, Panx3, Paqr5, Pbsn, Pdgfc, Pdia4, Phex, Pik3c2g, Pimreg, Pip5k1b, Pla2g10, Pla2g4a, Plcg2, Plch1, Plscr2, Pof1b, Pou2af1, Pou2af3, Ppp2r2b, Ppwd1,
Prep, Prkacb, Prss30, Ptges, Ptk2b, Ptpn18, Ptprc, Ptprn2, Pwwp2b, Rasd1, Rassf10, Rassf5, Rassf9, Ratnp-3b, Rbp1, Larp4-ps1, Inava, Qpct, C20h6orf15, C18h5orf46, RGD1564318, Wrn, Lce3fl1, C15h14orf93, Rgmb,
Rgs1, Rhbdd1, Rig1, Ripk2, Ripply1, Rnf180, Rsph10b, RT1-Bb, RT1-Da, RT1-Db1, RT1-DMb, RT1-M3-1, S100a7a, S1pr5, Scel, Scin, Sec16b, Sec22a, Sectm1b, Sema3c, Sema3d, Serpinb10, Serpinb7, Serpini1, Sfrp2,
Sh3d19, Six1, Slc10a7, Slc13a2, Slc15a1, Slc23a1, Slc2a13, Slc34a2, Slc45a3, Slc5a11, Slc6a6, Sp110, Spats2l, Spdef, Spink5, Sprr1a, Sprr3, Srek1, St3gal4, Stag1, Stfa3, T2, Tada2a, Tbc1d10c, Tbc1d31,
Tcf7, Tchh, Tekt4, Tfcp2l1, Tgfbr2, Tgm2, Thnsl1, Tifab, Tle2, Tlr4, Tmem35a, Tmprss11d, Tnfrsf19, Tor4a, Trim14, Trpv4, Tyw1, Uap1, Upk1b, Usp18, Usp28, Uts2r, Vav3, Wdr89, Wnt10a,
Xcl1, Xiap, Zkscan1

Study: GSE7002
